Phosgene 6371 mouse GSE2565 sample 3615
Mus musculus, Enrichr library Drug Perturbations from GEO

Study: GSE2565
Set type: genes differentially expressed after treatment with a drug or compound
Resource: http://www.ncbi.nlm.nih.gov/geo/

Up-regulated or higher (342):
Wasf2 Atp6v0c Rpl8 Ssr3 Clk1 Rpl7 Ly6c1 Psmb7 Sftpb Rhoj Rps8 Ptges3 Ceacam1 Slc3a2 LOC100503055 Rps27a Psmd14 Hspd1 Nfkbia Cxcl15 Serpinb6a P4hb Iqgap1 Tmbim1 Txn1
Tmem14c Vcp Jund S100a11 Gabarap Cstb Rnf181 Hspa1a Tsc22d3 Psmd1 Lilrb4a Mal Cald1 Rpl15 Rps23 Cp Nap1l1 Atp5pb Ddx6 Pde4b Abcd3 Blvrb Cox6b1 Rbbp7 Tmed9
Cmpk1 Atp1b1 Gm7334 Psmb4 Esd Dnpep Slc25a5 Cdc50a Errfi1 Psmb5 Rnase4 Rps17 Tnfrsf12a Tmem37 Irx3 Rpl26 Psmc2 Morf4l1-ps1 Hnrnpk Clic3 Gm10709 Chi3l1 Gsto1 Snrnp27 Rps15a
Ctps1 Npc2 Cox7a2 Hint1 Psmb3 Nme2 Rps28 Uba52 Atp5f1b Bnip3 Rpl31-ps17 Phlda1 Gm2710 Rpl13a Rexo2 Rps6-ps4 Rpl36 Gpx4 Eif4h Cd9 Resf1 Morf4l2 Lrp2 Sec61g Glul
Scp2 Atp8a1 Mif Hspa1b Eef1g Gpx2 Rnh1 Dusp1 Bhlhe40 Anxa1 Hsd17b11 Set Tgoln1 Acta2 Mt1 Gm12191 Itga6 BC094435 Slc38a2 Tspo Selenbp1 Srp19 Lrrk2 Ptgr1 Xdh
Eif5a Malat1 Psma3 Ndufa13 Cxcl17 Dusp6 Pgk1 Lyve1 Hmgcs1 Eif2s2 Elovl5 Rpl14 Irx1 Serp1 Stx12 Btg2 GM19420 Rplp0 Timp1 Klf4 Lrrc59 Arpc2 Rpl18 Sdc1 Scarb2
Alcam Hprt1 Hmgn2-ps1 Gapdh Ets2 Krt19 Dhx15 Amd1 Sdc4 Gclc Rps10 Rps7 Rpl39 Osmr Hp Cebpd Itih4 Fmo2 Cd302 LOC630855 Rgcc Ccn2 Thbs1 Rps27l Lamp2
E430024C06RIK Nptn 1200015M12Rik Aldh1a7 Gja1 Ctsh Dnajb9 Akr1b8 Tmem176a Eif3a Pkd2 Lgals1 Gsta1 LOC100044627 Eif3c Clu Prnp Dek Gm10221 Snrpe Nfe2l2 Bex3 Lbr Cox6c Oat
Rpl17-ps10 Stat3 Fdx1 Dmkn Psmb6 Ubr5 Muc1 Pcna Tkt Gm10335 Npm1 Krt18 Lcn2 Gdpd3 Krt8 Ywhaz 3930401B19Rik Tmem176b Rpl37rt Plin2 Atp5mc3 Hspb1 Serinc3 Tnc Gm10269
Hnrnpab Suclg1 Pkm Taldo1 Tinagl1 Lrg1 Il33 Fasn Tma7 Rps2 Vapa Rpl27a Tomm20 Klf9 Eif3e Atp5mf Dram1 Tspan4 Mt2 Rps18-ps6 Rpl27 Dbi Serpine2 Gm8225 Pgd
Klf2 Dstn Rpl34 Timp3 Slc25a3 F2r Ppid Ddit4 Eif4a1 Rbm3 Prdx1 Pi4k2b Eci2 Rpl11 F3 Rpl31-ps12 Gm3150 1200016E24RIK Cct6a Rpl6 Cttn Ctsk Pebp1 Ptgs1 Cystm1
Ldha Tmem243 Socs3 Rpl35 Ero1a Gm16374 Ran Cdh1 Rps11 Plekhb2 Acat2 Rps26 Tra2b Cdkn1a Vamp8 Krt7 Anxa3 Larp4b Rpl36al Rpl36a Rnaset2a Sat1 Rpsa Ctsc Rpl24 Ch25h
Lgals3 Eif3i Gm16409 Mid1ip1 Gm13363 Psmd11 Ybx1 Elovl1 Secisbp2l Rpl13 Rplp1 Rpl38 Chchd2 Rps18 Eif1 Tceal9 Plp2 Pls3 Slc34a2 LOC100504949 Gpx1 Eif3f Cd24a Cers2 Mgst1
Prdx6 Retnla Slpi Eno1b Egr1 S100a6 Serpina3n Ear3 Spp1 Scnn1a Prss22 Ptprb Nckap1 Sftpd Lox Rpl23

Down-regulated or lower (258):
Amotl2, Shank3, Eln, Col6a3, Ramp2, Fmo1, Mfap4, Eif4a2, H2-Ab1, Inmt, Crip2, Igkj1, Crip1, Lyz2, Myl12b, Ctla2a, Ablim1, Pcolce, Hba-a1, Pam, Rasip1, Scgb3a1, Aplnr, Aldh1a1, Calcrl,
Gas6, Ear2, Ier3, Tmsb10, Col4a3, Dennd5a, Septin4, Apoe, Fam174b, Pdia3, Hsp90b1, Cyth3, Clstn1, Hsd11b1, Aox3, Tek, Cbr2, Tmcc2, Slc29a1, Eng, Mprip, Csrp1, Gpm6b, Plpp3, Cav2,
Mapk3, Tspan7, Upk3b, Hpgd, Hbb-b1, Plvap, Ager, Myl6, Tmco1, Ndst1, Myh14, BC028528, Jup, Itga8, Ces1d, Tmem119, Rpl10, Pmp22, Acvrl1, Col3a1, Cldn18, Pcolce2, Aplp2, App, Tgfb1,
Lama3, Msn, Igfbp7, Nbl1, Gyg1, Igfbp3, Mfap5, Kdr, Cyp2f2, Tbx2, Agrn, Higd1c, Cyba, Pon1, Col4a5, Mndal, Myadm, Macf1, Bsg, Sftpc, Plac8, Cavin2, Tcf21, Laptm4a, Slc7a10,
Atp1b3, Olfml3, Ptms, Cyp1a1, Trf, Methig1, H2-L, Arhgef12, Oaz2, Spon2, Loxl1, Alas2, Lyz1, Tyrobp, Clec3b, Icam2, Ptprc, Mfap2, Thbs3, Gimap4, Sod3, Col4a2, Hc, Clec7a, Gnb2,
Hsp90ab1, Nrep, C3, Cd99, Lsp1, Col6a2, Calr, Itgb2, Cfd, Tspan13, Vegfa, H2-K1, Wif1, Postn, Cd93, Fabp5, Actb, Selenop, Rpl17-ps9, Scn3b, Plxnd1, Actc1, Pdgfb, Plagl1, Ca3,
Ptprm, Tuba1a, H1f0, H2-Eb1, Tpt1, Clic4, Slc39a8, Abcg1, Npnt, Gm12481, Epas1, Ca2, Sox4, Slc38a5, Myl7, Cav1, Gng11, Antxr2, Smpdl3a, Tmsb4x, Ptma, Kit, Cat, Bex2, Sftpa1,
Fbln5, Ltbp4, Abca8a, Vkorc1, Tspan9, Serping1, LOC100503721, Ogn, Tgfb1i1, Hdac7, Mfge8, Cdh11, Tppp3, Sparc, Fkbp1a, Gstp1, Aqp1, Col1a1, Gpx3, Sema3c, Gstm1, Gja4, Mpeg1, Col1a2, Actr2,
Shisa5, Bpifa1, Ccl21a, Pecam1, Csf1r, Spns2, Cd81, Prelp, Tmbim6, Ldhb, Fhl1, Gnai2, Erdr1x, Eef1a1, Esam, Vim, Chia1, Mxra8, Prkar1a, Cd74, Cst3, Bcam, Fn1, Scd2, Ubb-ps,
Anxa5, Spry1, Mgp, Scgb3a2, Scd1, Tmt1a, Gm5526, Col6a1, Pltp, Bmp6, Ets1, Snrpb, Pea15a, GM3601, Ahr, Gstm2, B2m, H3f3a, Ccnd3, Hopx, Egfl7, Tie1, Psap, Lamc1, Hyal2,
Arhgdib, Vamp3, Serpinh1, Itm2b, Gsn, H2-Ea, H2-Aa, Scgb1a1
